Organism: Homo sapiens
Source: Enrichr library RNAseq Automatic GEO Signatures Human
Set type: genes differentially expressed between conditions of a GEO RNA-seq study

Up-regulated or higher (250):
HMGCS1, PHGDH, SLC8A1, BTG1, CYP51A1, TTC39A, INO80B-WBP1, SEPTIN3, SREBF2, PGPEP1, HSD17B12, BCKDHA, SMN1, ATF4, HSPB8, CDKN1A, SEMA3C, HMGB1P5, DNAJB1, DFFA, STARD4, AL031664.1, POMGNT1, AL161905.1, NSG1,
RGP1, TMEM170B, RP11-61N20.3, PGD, IDI1, TNC, MN1, FADS2, EEF2, INSIG1, LARGE2, RHOB, PNPLA6, ACSL6, NCOA4, CTH, DNASE1, TANC1, FOXC1, PNPLA3, ALDH1L2, NEK8, ANKRD20A8P, MMAB, NSDHL,
RP1-27O5.3, ARHGEF6, KLF6, DRAM1, SH3BP1, FCSK, RSAD1, CD81, DDR2, GPRC5C, MAP1LC3B, MAPK8IP2, GFRA3, TENM1, SMOC1, MVD, ERG28, PCK2, GALNT7, LPIN1, ME1, MRPS31P4, TUBA1A, SULF1, CERS2,
CNN3, RARB, TRIM47, ZNF740, GCLM, SLC39A10, FAM3C2P, CTD-2369P2.12, ERMARD, TUBB2B, KRTAP19-1, FOXD1, SPTLC1P1, DBI, DLG3, TMEM98, TMEM97, RP11-544M22.13, PRDX5, SLC25A1, KCNK1, LDLR, ANXA1, CREB5, ACAT2,
SEMA3E, JUN, ASL, TMED5, OXCT1, LAMA4, DUSP16, PARS2, RUNX1T1, SRGAP2D, PDCD4, UBE2F-SCLY, RP11-195B21.3, KLF9, RP11-432B6.3, BTBD8, SLC24A2, ANKRD20A2P, SQSTM1, IFRD1, MAP1B, PHF21B, SLC5A5, HSPA1B, NFKB2,
PLOD3, LIPA, PPAN-P2RY11, MTLN, EMP3, DHCR7, ALDH2, SQLE, TGFBR3, ATF3, CAPN2, SNAP91, HMGCR, CCNG1, MVK, FAM219A, ITGA6, TICAM2, SPECC1L-ADORA2A, TPM4, CD63, UBAC2, KIAA0408, ADAM15, LRP11,
KIF13A, CCND2, ALDH6A1, STT3A, GNPDA1, GNA12, A4GALT, ILDR2, MAFG, HMOX1, LRP2, FASN, ACAD11, CCNA1, TBC1D5, LSS, PLAT, DEPP1, RRAGC, STXBP1, TGIF2-RAB5IF, ATP6V0A1, SPANXN3, FDPS, BCL2L2-PABPN1,
MGST1, PCYT2, NUB1, ACSL4, MEIOC, SAT1, OGDH, MAPT, TSC22D3, AP2B1, DHRS3, TIMP3, ACACA, QTMAN, RAB11FIP4, NEU1, EPHB2, AC024592.12, FDFT1, FADS1, RP11-51F16.9, ST6GALNAC6, ARHGEF16, AC008132.13, DHCR24,
STEAP1B, TXNRD1, L3MBTL3, LOC102724594, PTPN9, GSTP1, RDH11, DHRS7, FTL, CDHR1, SNTB1, ELOVL6, MSMO1, QPRT, UCHL1, MYOM2, RIMOC1, PABPC1, FAM50A, SLC7A11, DUSP8, SLC7A1, RNASEK, GCNT2, PDCD7,
CREBRF, RAB9A, ACLY, HTATIP2, GLCE, FSBP, NEFM, GRINA, LAMB1, CLCN6, ZDHHC4, EBP, MYO1B, HSD17B7, CARS1, PRSS23, NDUFA7, KRT18, TMEM135, COLEC12, AL109923.1, MOXD1, SCD, LBR, ELOVL5

Down-regulated or lower (250):
ABCC2, ABHD14A-ACY1, ABHD17A, AC009133.22, AC083899.3, AC243734.1, ACAP3, ADAMTS6, AGRN, AL589743.1, ARGLU1, B3GLCT, BAMBI, BAZ1A, BBLN, BFSP1, BMI1, BMPER, BMPR2, C1QTNF3-AMACR, C8orf82, CADM1, CARHSP1, CARMIL2, CCDC50,
CCDC85B, CD1D, CD320, CDC14B, CDKN2A, CDKN2C, CEMP1, CEP95, CH17-64J14.4, CHDH, CITED1, CKAP4, COL18A1, COMTD1, CORO7-PAM16, CUX2, CYP26A1, DALRD3, DDT, DENND3, DLX1, DLX2, DPYSL3, DUSP9, DYRK2,
EEPD1, ELAVL2, EMC6, EMILIN2, EPAS1, EPB41L3, ETNK2, FAAP20, FAM199X, FAM3C, FBN2, FERMT2, FGFR3, FLRT3, FOXO1, FRMD6, FTH1, FXYD6, FZD5, FZD7, FZD8, GATA2, GCSHP5, GNAS, GNRH1,
GOLGA8K, GOLIM4, GPR75-ASB3, GPX1, GPX3, GSE1, H1-10, H2AX, H2AZ2, HES4, HEY1, HMG20B, HMGA2, HMGB3, HOXA10, HOXA13, HOXB6, HOXC13, HOXD10, HOXD11, HOXD13, HOXD9, ID1, ID2, ID3,
ID4, IER5L, IGFBP5, IKBIP, IRS4, KANK2, KCNC4, KDM3A, KDR, KIF26A, KLF10, KLF16, KLF3, LAYN, LPAR3, LRFN1, MBOAT2, MID1, MID2, MIDN, MIF, MRI1, MRPL41, MSX2, MT1F,
MT1X, MT2A, MTARC1, MTURN, MTUS1, NBN, NDRG1, NEFL, NFKBIA, NICOL1, NIN, NKTR, NKX2-5, NOG, NPAS1, NPTX1, NR3C1, NUP62CL, OAF, PAPSS2, PCDHB14, PDF, PHOSPHO2, PI4K2B, PLXND1,
PMAIP1, POU3F2, PPIAP19, PRRG4, RAB11FIP1, RAB24, RASGEF1B, RNF217, RP11-123K3.4, RP11-15J10.1, RP11-504P24.3, RP11-526A4.1, RP11-958N24.1, RP3-486I3.4, RP4-777O23.3, RP5-994D16.12, RTN4RL1, RUBCNL, RUMY2, SALL1, SAMD1, SAMD11, SCARF2, SELENOH, SELENOT,
SELENOW, SERPINE2, SERTAD4, SESN1, SHB, SKIL, SLC11A2, SLC30A1, SLC39A3, SLC40A1, SLC6A15, SLX1B, SMAD6, SMAD7, SMAD9, SMN2, SNRPFP1, SOX12, SP3, SPDYE10, SRSF2, STK17A, SUSD5, SYTL5, TBX2,
TBX3, TFAP2A, TFRC, THNSL1, THOC3, TIAM1, TMED7-TICAM2, TMEM132E, TMEM160, TMT1B, TPD52, TPGS1, TRIM24, TRIR, TRPM7, UBTF, UNC5B, UPK3BL1, URGCP-MRPS24, UTS2R, VIM, VPS13A, YAP1, YDJC, ZBTB1,
ZBTB2, ZCCHC12, ZCCHC14, ZDHHC11B, ZDHHC22, ZDHHC23, ZFTA, ZNF100, ZNF107, ZNF134, ZNF224, ZNF226, ZNF239, ZNF28, ZNF302, ZNF383, ZNF420, ZNF45, ZNF480, ZNF580, ZNF583, ZNF772, ZNF816, ZNF845, ZNHIT2

Gene set: Maintaining Iron Lysosomal Acidity GSE141507 2
Study: GSE141507
